TP53INP2_KO_GDS5053_544_mouse_skeletal muscle
Mus musculus (genes given as human orthologs), Harmonizome dataset GEO Signatures of Differentially Expressed Genes for Gene Perturbations

Study: GDS5053
Link: http://www.ncbi.nlm.nih.gov/geo/query/acc.cgi?acc=GDS5053
Set type: gene perturbation
Association: gene-gene associations by differential expression of gene A following perturbation of gene B
Measurement: gene expression by microarray

Increased expression (210):
H3C7, NDUFB3, PSME3, EFNB2, EIF3E, NCAPH, NDUFS3, CLPS, WNK4, SLC40A1, ANKRD1, TMEM71, ST6GALNAC2, DACH2, PRMT1, CCRL2, EPHB3, MFSD6, PFKFB3, MAST4, LAX1, CFB, SMOX, OSGEP, DPY19L3,
G6PC2, ASRGL1, ADH4, SERPINI2, AKAP5, GADD45A, KCNE2, AP2S1, FBP1, MLLT3, ANGPT1, GYG1, ARHGEF3, AMER2, CIAO1, SLC8A1, SLC52A3, MUSK, LYAR, BATF3, WDPCP, KRT71, KLHL32, ATP1B4, PLRG1,
SLC38A10, MYC, SAR1A, NFKB1, FTMT, NPB, SAMD8, TCTN3, SEC61B, RPAP2, NOS1, NT5C3A, SPSB4, ST3GAL1, FIGLA, KHDC4, IDI1, NDC80, MYOD1, GNGT2, ADCY2, CRLS1, ANKRD2, SMAD9, STBD1,
RNF187, ALB, MLST8, HOXD8, NAGK, VWA3B, AQP4, CPS1, OPA1, BTBD18, CCSAP, HMOX1, ZNF14, GPR65, IER2, HNRNPUL2, LANCL1, CD164L2, PGR, TAF10, MESD, PRRG2, CLEC4E, KIF13B, JAZF1,
ENOX2, CEP97, FMR1, CD3D, MGAT4B, TMEM100, PROC, GTPBP2, SESN2, MATCAP2, FIZ1, FAM50A, BHMT, SMIM8, TMC4, NFKB2, APOA1, MAT1A, TBC1D1, CTNNBL1, KRT86, SERPINA1, KCND1, GTF2I, NFU1,
RAMAC, SYK, GDF11, MYF6, GUCY2C, POP1, SRXN1, GADL1, RAB39A, CHAC1, ALDOB, PRSS16, SIM2, MLKL, SNTB1, TXNL4B, CYP19A1, NAXD, MAF, NMUR2, RHBDL1, LGI1, NTHL1, RBM18, ATP12A,
HOXD9, GPN3, TP53INP2, LRRC56, MIPOL1, SH3GL1, SLC35G1, SMPDL3A, SNX19, LSG1, SMYD2, AQP9, RUNX1T1, MRPL11, SLC37A4, PPM1A, CTSW, ARC, ARG1, MMAB, GNAQ, SYT10, CYP2C18, GFM1, FOXB1,
FBL, KLHL30, POC5, CNOT1, FBP2, TRIB3, ARAP3, FBXL18, CYTL1, CISH, LBX2, FBN2, TXNRD3, KLHL27, STAG1, TTR, LCA5L, SLC71A2, GNB1, DIO1, IL17D, PRKG2, ACSM1, EDA2R, MYO3A,
TMEM40, CENPV, SERPINA3, APOA2, SLC47A1, CCDC68, MYBPH, CRYAB, PSAP, BAZ1A

Decreased expression (266):
ABAT, ACTR5, ACVR1B, ADAMTSL3, ADCYAP1R1, ADGRG5, ADIPOQ, ADM, AMH, ANGPTL7, AP3S2, APOD, APOLD1, ARRDC3, ASCL3, ATG16L2, ATP13A5, AURKAIP1, B3GAT2, B3GNT8, BASP1, BCL6B, BMF, BRWD3, C1QA,
C1QB, C2, CA5B, CCDC3, CCN3, CD163, CD68, CD70, CDKN1A, CDO1, CEP170B, CERCAM, CERT1, CGAS, CIDEA, CIRBP, CLDN1, CLDN22, CLEC10A, CLEC11A, CLIC1, CNKSR1, CNST, COMP, COPS8,
COX5A, CPA3, CPXM2, CRHBP, CSAD, CSNK1G1, CTSS, CWC15, CXCL13, DCAF15, DCXR, DDIT4, DENND6A, DERA, DIRAS2, DKK3, DNAJB1, DNASE2, DOC2B, DRAM1, DRP2, DUSP6, DYNC1H1, EFEMP1, EFNB3,
EGR1, EHHADH, ENC1, ERCC8, ETV5, EXPH5, EYA2, EZH2, FAHD2B, FAM111A, FAM171A1, FAM43A, FASN, FBXL4, FCGR2A, FKBP5, FKBP7, FOSL2, FST, FXYD3, GAB1, GABARAP, GEM, GGN, GLB1L2,
GNA13, GNAI1, GNB2, GNMT, GPR12, GPS2, GRAMD1B, GRID2, GRIN3B, GRPEL2, GRWD1, H4C12, HIGD1A, HLCS, HOXC8, HS3ST5, ICAM2, IDS, IKBKB, IKZF4, IL24, IL6R, IL9, IMPACT, INHBC,
INO80C, INSR, KCNK1, KERA, KLF4, KLHDC10, KPNA2, LANCL3, LIX1L, LRG1, LRRC58, MAFB, MAL, MAP2K6, MAP3K8, MATN2, MBP, MEOX2, MFAP4, MIB1, MOXD1, MRPS31, MTPAP, MYL10, NEDD4L,
NET1, NEUROD1, NFAT5, NOVA2, NR4A2, NR4A3, NRROS, NRTN, OCIAD1, OPRL1, ORMDL3, OTUD1, OTX1, P2RY10, P4HTM, PAOX, PAQR6, PARVG, PCDHB7, PCSK2, PDE3B, PDZRN3, PEG3, PF4, PIK3R1,
PLA2G4A, PMP2, PMP22, PNMT, POLR2G, POT1, PPP1R3C, PRAG1, PRKAG3, PRKAR2B, PRKCD, PRKRIP1, PRMT3, PRRT2, PRX, PTPRC, PYGL, RAB11FIP4, RAB13, RAB4A, RASA2, RCN1, RDH13, REL, RET,
RGR, RNGTT, RPS5, RPS6, RRP15, RSBN1L, SCD, SCNN1B, SCP2, SDHD, SELENBP1, SESN1, SFRP5, SHB, SLC12A9, SLC25A30, SLC29A2, SLC35D1, SLC39A14, SLC43A1, SLC7A11, SLFN5, SMOC1, SNAPC4, SND1,
SNX11, SSR1, STK32C, SULT2B1, SYCE1L, SYT3, TBC1D13, TBC1D31, TCN2, TFCP2L1, TFF3, THBS2, THEM4, THUMPD1, TIPARP, TIPE2, TMEFF1, TMEM164, TMEM186, TMEM37, TMEM67, TMEM82, TMEM86A, TMEM98, TOX4,
TTC38, TTLL4, TXNDC15, TYROBP, UBE4A, UFSP1, UFSP2, WDFY1, WDR64, WNT3, XRCC6, ZFHX4, ZFP37, ZMYM6, ZNF217, ZNF275
